Organism: Mus musculus
Source: Enrichr library Disease Perturbations from GEO
Set type: genes differentially expressed in disease samples or models against controls
Resource: http://www.ncbi.nlm.nih.gov/geo/

Up-regulated or higher (289):
Ifitm3, Zbtb17, Pkm, Anp32b, Sprr1b, Tgm2, Snrpb, Pnpla2, G6pc3, Vps26c, Coro2b, Ccdc80, Cdc16, Sprr2j-ps, Gpx4, Dnaaf10, Gml2, Fbxo45, Pax4, Guca2b, Dsp, Mb, Hmgn1, Mybpc3, Esd,
Rnaset2a, Slc9a1, Hbb-b2, Npy5r, Pam16, Sorbs1, Sema6c, Ly6g6d, Hcls1, Hsp90ab1, Impdh1, Prkar1a, Mbl2, Polb, Tnk2, Ndrg4, Pttg1ip, Atp6v1e1, Eef1a2, Ugp2, Myo9a, Ptprn, Htt, Sprr2i, Tgif2,
Tmem119, Dohh, Ahnak, Dipk2a, Gapdh, Lrp1, Arf1, Rcan1, Rac1, Gck, Uba2, Map2k2, Ubc, Atp9a, Polm, Eif4a3, Tssc4, Rbp1, Myh7, Snx3, Actc1, Stmp1, Col1a1, Syngr1, Txnrd3,
Zfp106, Sptbn1, Rab3b, Serpine1, Eef2, Fip1l1, Ly6c1, Arpc3, Bag3, Kif5b, Gp9, Sbds, Sh3bgr, Creb3l1, Atp4b, Hba-a1, Gnai2, Sun2, Ankrd1, Kif3b, Ccnd3, Gnb2, Ftl1-ps2, Lhb, Bmp7,
Abcc3, D9Ertd306e, Myl1, Glns-ps1, Ly6e, Ndrg2, Artn, Ly6a, Cpxm2, Myl12a, Timp3, Dynll2, Try10, Plgrkt, Ccn2, Chd4, Dmwd, Mfap5, Ngp, Lum, Hcn2, Jund, Ddit4, Cuedc1, Rplp0,
Tspan7, Txndc5, Trip6, Ninj1, Col8a1, Hspb8, Mcfd2, Bag6, Txnrd2, Gm10046, Pgm2, Ctsl, Med27, Ywhaz, Agt, Ppia, Hpca, Hbegf, Lgals1, Myom2, Ptgds, Mknk2, Gaa, Atp2a2, Kcnn4,
Clptm1, S1pr2, Dynll1, Gm9222, Ctc1, Gsto1, Ivns1abp, Inppl1, H3c2, Hk1, Psmd7, Klc2, Col4a2, Sparc, Hr, Pdk4, Lima1, Cst3, Sparcl1, Pcolce, Psca, Ifitm10, Usp25, Ehmt2, Pabpc1,
Lat, Acp5, Capns1, Sprr2g, Arl2bp, Nppb, Acta1, Mgp, App, P4hb, Rpl3, Prnp, Nrap, Tpi1, Comt, Igfbp6, Slc25a20, Arhgdia, Man2c1, Fhl1, H2-K2, Anxa2, Krtap6-3, Dpm1, Fbl,
Myl12b, Slmap, Cpe, Svil, Mfge8, Clip1, Gabarapl1, Hsp90aa1, Tspo, Actb, Sapcd1, Bgn, Psma5, Rnf26, Slc9a8, Nhsl3, Fbln2, Ctsd, Pde4dip, Myom1, Gsn, Cdv3, Chchd5, Psmd8, Sqstm1,
Cadps, Tmem250, Tpgs1, Serping1, Ins1, 2510002D24Rik, Kcnk4, Sidt2, Pex11a, Tnnc1, Pdzd11, Mag, Rpl41, Pnrc1, Tnip1, Txnip, Golga4, Wdr6, Gstm1, Twf2, Trp53inp2, Dync1i1, Msrb1, Adra1b, Hbb-b1,
Postn, Rarres2, Noc4l, Plp2, BC094435, Eef1a1, Eif4g1, Nppa, Xirp1, Prr13, Ptms, Psmd4, Ltbp4, Nfe2l1, Timm13, Gnas, Degs2, Serpina3n, C78651, Hmces, Nucleolin, Gm10845, Mafk, Rhob, Tyms-ps,
Peg10, Ubb, Flot1, Aurkaip1, Dcn, Mpp3, Emp1, Dut, Plin2, Gpx3, Mt1, Hba-a2, Gpam, Rfng

Down-regulated or lower (311):
Slc25a4, Tuba8, Pou2f3, Coq9, Ncf4, Krt72, Csf1, Phb1, Pygm, H2ac6, Ndufv1, Ank, Defa20, 5430421N21RIK, Ndufs3, Hdgfl1, Sdhc, Defa35, Dlst, Smdt1, Abcc9, Crat, Ryr2, Isca1, Dscaml1,
Nr1d1, Atp6v0c, Maf, Gga1, Ndufb5, Srpk1, Mlx, Rgs3, Gnpat, Myl4, Cryz, Echs1, Kcnk3, Tpt1, Hrc, Armc1, Fhl2, Mrpl28, Cox8b, Slc27a5, Il10rb, Foxo4, Rps23, Uqcrb, Top3a,
Scamp1, Rpl8, Ndufv2, Ppp2r5d, Psd, Med12, Rplp1, Tmem176b, Defa24, Esx1, Defa-rs12, Aco2, Crip2, Mgst3, Sdf2, Ivd, Gpr12, Ndufa10, U2af2, Ndufb10, Rnf141, Utp20, Prss29, Atp5mk, 1810021B22Rik,
Abcc5, Ring1, Idh2, Ldb3, Egfl8, Elf1, Ndufb8, Pkig, Cycs, Il6ra, Stub1, Ndufb6, Rpl37a, Dbi, Cox7a1, Uqcc1, Sdhb, Myl2, Eng, Mdh2, Hps4, AI118078, Rps2, Myl7, Lpl,
Marchf6, Six5, Atp5f1a, Ctps1, Gm10221, Etfb, Tcp11, Oaz1-ps, Hsd17b10, Prepl, Kdg4, Nnt, Acaa2, Myl3, Raf1, Gabarap, Ddhd2, Rps6, Slc4a3, Map1lc3a, Apbb1, Txnl4a, Ybx1, Atp5pf, Trip12,
Prodh2, Ldha, U90926, Ndufc1, Hk2, Slc25a11, Cox7c, Tmem14c, Alas1, Tnnt2, Nomo1, Acot7, Tle5, Hspa5, Fkbp4, Dld, Nop53, Ndufs5, Gm11353, Tufm, Asns, Acyp2, Adissp, Atp5f1e, Txn2,
Coq7, Asrgl1, Uqcrq, Atp1a1, Vegfb, Chchd3, Crx, Rpl5, Ech1, Slc27a1, Gng4, Krtap5-1, C79709, Mrpl18, Mbnl1, Naga, Adh1, Fh1, Pdha1, Sft2d1, Traf2, Ndufa5, Atp5po, Ifnab, Mmp15,
Cntrl, Rps27rt, Igkj1, Coq10a, Ube2e3, Grcc10, Prss8, Asic2, Rrad, Cox5b, Mrpl51, Slc8a1, Nipsnap2, Ckmt2, Pdhb, Cab39l, Aifm1, Ak1, Apoa5, Gtf2f1, Cox7a2, Csrp3, Uqcrc2, Srp54b, Il18,
Nudt3, Spop, Pfkm, Rnf38, Mrpl12, Rab3il1, Ndufa9, Klf1, Polr1c, Rrp9, Tpsb2, Apoh, Phyh, Hadhb, Zc3h3, Prdx5, Srst, Atp5mj, Ces1d, Etfdh, Fscn1, Ndufa8, Tlx3, Hopx, Rps3,
Slc38a10, Ppif, Cyc1, Myh6, Acadl, Lmo7, Klf2, Rpl7, Eci1, Itpk1, Cd74, Dstn, Suclg1, Bsg, Krt31, Ndufb7, Anapc13, Ca14, Plk3, Pml, Ddr1, Clu, Lpin1, Cd70, Ceacam10,
Slc25a17, Ifngr2, BC004004, Actg2, Ndufb2, Sox3, Ndufs2, Tnni3, Btg2, Rps7, Sla, Uqcrc1, Gabrb3, Tgif1, Sdhd, Ndufa7, Polr2f, Hoxa7, Brox, Oxct1, Ifi27, Acot13, Pnrc2, Klk1b8, 1810030O07Rik,
Cox6c, Strn4, Hmga2, Eno3, Timm23, Lyst, Dmpk, Ndufs6, Hnrnpd, Agpat1, Ndufb9, Batf, Wbp1, Uqcr11, Ndufa2, Ankrd13a, Fmc1, Hoxc4, Rpl28, Ndufa13, Ackr4, Cd59a, 6430706D22Rik, Hcrt, Ybx3,
Chchd10, Reep5, Plcg1, Ndufs1, Atp5f1c, Suclg2, Cs, Serpinc1, Tead3, Rpl13, Ndufab1

Gene list: Hypertrophy, Left Ventricular C0149721 mouse GSE2459 sample 382
Study: GSE2459
